Perturbed factor: FOXA1 (DataSet_01_104)
Species: Homo sapiens
Database: KnockTF
Method: differential expression after knockdown or knockout of a transcription factor or cofactor; direction is not given

Most changed genes, in the source's order (500):
KRT6B, CRYAB, SERPINA3, SLPI, S100A10, KRT16, ACTA2, IRX3, S1PR3, CA4, PI3, SGK1, DDC, KRT6C, HMOX1, PGLYRP2, IGFBP3, MMP7, MICAL1, TMEM100, SOX9, LOC145837, S100A9, COXFA4L2, TBC1D8,
GBP2, IL32, PIP, TIPARP, TLE1, MAF, GPER1, ID2, NUP93, TARP, PYGB, MCCC2, CCL8, NDRG1, TMEFF2, NUDT1, RTN1, ELF1, CYP4F22, GBE1, RLN1, SLC45A3, SAA1, SLC16A6, ARG2,
RAET1L, CXADR, TSPAN13, IFNGR1, CCL2, TFPI, PTTG1, WIPI1, LRG1, NPC1, AURKB, PIMREG, FTH1, ERO1A, THRSP, EPAS1, PASK, PDZK1IP1, ANKRD13A, SDCBP2, HLA-E, SCNN1G, ANG, RAB11FIP1, CDKN3,
PFKFB4, REPS2, NFIB, KIFC1, CCNB2, PTTG3P, HMGCS2, ENC1, SLC25A19, SLCO2A1, MDC1, SIDT2, SOCS2, KRT6A, LCN2, TK1, HSPB8, ST13, MCM2, ASS1, FEN1, SOD2, LMNB1, CD68, PBK,
TMEM45B, SPC24, BBS4, FOXO3, SPON2, RAMP1, CENPA, AMOT, MGP, ITPR3, TMEM184C, DHRS3, CDC20, SACK1D, KRT8, TMSB4X, CDK2, MT1G, TRPM8, TPX2, AURKA, ALDH3A2, HMMR, HSD11B2, GINS2,
TAX1BP3, FANCG, ALDH3B2, DLGAP5, CAPN2, CD320, FHDC1, TROAP, CENPM, EDN2, GLDC, CDCA5, RBBP7, STBD1, DUSP5, ERRFI1, ADH1A, MELK, SLC16A3, DYNC2I2, PEG3, CDC25C, ASF1B, TRIP13, CYB5R2,
CLOCK, CTSZ, MPZL2, SPSB1, CKS1B, CAP2, NMU, SH3BGRL3, RPRML, CDCA2, EZR, ADH1C, CCNA2, EMP1, NUSAP1, PPIC, CSRP1, ACTG2, TACC3, HACL1, CXCL8, CCNF, SYT4, CDC25B, DEPTOR,
PIAS1, FADS2, FOXC1, PRR15L, RIT1, MT1A, E2F2, KIF2C, TMEM158, TMEM237, TMEM62, PLAAT4, ADGRG6, MT1X, IL38, ZWILCH, FOXRED2, CALD1, SLC16A10, CHAF1B, CDKN2B, MYCBP2, SBSN, CDCA8, WWC1,
RNF24, ACKR3, RAD51AP1, TIMELESS, SNORD96A, ST3GAL1, MNS1, MMACHC, TPM1, KLK2, SHB, PRC1, ERGIC1, RALB, NCAPG, CXCL10, RNF145, BARD1, MVP, PLA2G2A, ENDOD1, NHERF1, MAD2L1, FGFRL1, GRN,
UBE2C, FOXM1, MAST4, DIPK1A, OIP5, DFFA, FOXA1, CRIP2, TOP2A, AP1S2, NXN, SEMA6A, PSRC1, ISG20, ALDH1A3, ABCD3, CTSV, SH3PXD2B, CTSD, CFDP1, TNFRSF21, ACTA1, TYMS, LIG1, VAT1,
FANCE, MCM5, LYAR, GPR137B, HLA-DMB, BIRC5, RNASEH2A, PRSS27, RCC1, CAPN5, CCL5, RLN2, SLC26A3, LRIG1, UHRF1, EPHX1, CENPF, POLE2, AADAT, EME1, DLST, IDH1, MIPEP, CDT1, LMNB2,
RAD54L, CEP55, RDM1, FKBP5, PIGV, PNLIP, TFF3, NAMPT, CCNG2, NT5DC2, CKAP2L, TACSTD2, NUP188, CDCA3, IGFLR1, STX19, MYL7, TMEM177, HMGB2, MME, CA12, CCDC34, EEIG1, SLC5A1, ST14,
CENPK, CITED1, FAM174B, PRPS1, DYNLT2B, UGT2B7, SPDL1, RAI14, BPHL, FBXO5, CCDC86, TNFRSF12A, SLC31A2, ABCC5, POLA2, GEMIN4, BTD, CAMK2N1, TNF, MYLK, TTK, VWF, SLC44A3, WDR54, PAK1IP1,
VGF, RPUSD2, UBE2T, BCL2L12, TMEM98, SFN, NKX3-1, SFXN2, NUDT18, MPZL1, RFC5, MT2A, PRIM1, CRISPLD2, FAM111A, KLF6, ANKRD33, NMT2, AHNAK, CSPG5, RBM47, MIX23, FLNB, ACTN1, ALAD,
MRPL12, MACROH2A2, STXBP2, FAM86C1P, CKLF, DUSP2, RIOK3, RXRA, ITLN2, CCDC74A, EEF2K, GTF2H4, GSTO1, DPYSL4, CD63, GEMIN6, CDCA4, MAOA, KNTC1, CYP1A2, IFITM3, CENPU, MYL9, MFSD6, GANAB,
VCL, SLC2A3, NUP85, SLC41A1, CBLL1, PCNA, MCM3, LOC645332, PARP4, LDHB, TMEM42, ADCK2, MIOS, SELENOM, MYH9, UGT1A6, VRK1, PIGQ, PGK1, ID1, PLEKHH1, IL1RN, PFKFB3, TSC22D1, LRP10,
LOC81691, PINK1, LOC100128252, NFKBIZ, NRP1, KRT19, ATAD2, NXT1, SND1, H4C3, ITM2B, GTSE1, RAD51C, ALDH1B1, XRCC3, GOLM1, TXNRD1, SKP2, IFNGR2, TGFB3, TRAFD1, ALDH2, SSR3, SNHG4, LASP1,
FBL, PUS1, SELENBP1, CTXN1, RAB36, DHCR24, BRIX1, PIGH, HLTF, CAMK1, ARFGAP3, H2AX, IDH2, LGMN, NUP107, QSOX1, GLB1L2, CCDC6, HSD3B1, NDUFAF2, NCAPD2, MAFB, BNIP3, UGT2B11, ATP23,
RFC4, TYSND1, DISP1, MCM4, ASNSD1, TWF2, MAP7D1, THOC3, ASPM, PRR11, PSMD3, ERCC4, RGS4, RHOC, LRRC20, COQ10A, PDSS1, PDIA5, CDK4, SLC25A15, LSM2, FANCI, DNAJC9, P4HA1, HAUS8,
CHAF1A, DHDH, TIPIN, SEC22C, MTARC2, EXOSC8, CDCA7, NEK2, PNPLA2, SLC39A11, MED1, BLVRA, ALDH4A1, IL17RB, RAB29, IQCC, GTF3C5, FAAH, DIO1, RRM1, THYN1, ZPLD1, ALKBH2, P2RY11, SNTB2
